# Δcop1Β Δetv1 5Β Islets GSE70788 1

Organism: Mus musculus
Source: Enrichr library RNAseq Automatic GEO Signatures Mouse
Set type: genes differentially expressed between conditions of a GEO RNA-seq study

Up-regulated or higher (250):
1500009L16Rik, 1700025G04Rik, 6330549D23Rik, Abca8b, Abcc2, Ace2, Acot12, Adam23, Adgra1, Agbl2, AIM1, Ak3, Akr1c14, Aldh3b1, Anpep, Apcdd1, Aph1c, Aqp3, Arsa, Arxes1, Asb9, Ascl1, B230217C12Rik, B4galt4, BC051628,
Bco1, Bend5, Bik, Boc, C1qa, Cadps2, Camk1d, Cand2, Cbr4, Cc2d2a, Cd274, Cdkn2b, Cltrn, Crb3, Crisp2, Csnk1g2, Cutal, Cyb5d1, Cyb5d2, Cyp17a1, Dach2, Dcdc5, Dgat2, Dgkz, Dlg1,
Dmd, Dmrtc1a, Dnase2b, Dtnb, Dusp6, Eaf2, Edem2, Efcc1, Elapor1, Ell2, Entrep2, Epdr1, Epha8, Esr1, Fcna, Ffar2, Fgf9, Fggy, Fmo5, Foxn1, Fstl5, Fyb1, Fzd9, Gabarapl2, Galnt12,
Galr2, Gatm, Ggps1, Gls, Gm10259, Gm11942, GM15440, Gm1604a, Gm8494, Gm9821, Gm9949, Gmpr, Gna14, Gpd1, Gpr157, Gpr45, Gprasp3, Ngb, H2bc27, Hecw2, Hgfac, Hipk1, Hpcal1, Hs6st3, Ica1,
Igsf5, Igsf8, Irak1, Irf6, Elk3, Kcnj6, Kcnn2, Klhl29, Klhl36, Kpna2rt, Krt80, Lama3, Large1, Ldb3, Limch1, Lmo7, Lpgat1, Lrp11, Lrrc49, Lrrc58, Man2a1, Maneal, Map3k5, Marchf11, Mff,
Mgmt, Mical2, Mppe1, Msantd3, Msh3, Muc4, Nceh1, Ndn, Nek7, Neu2, Nlrp5-ps, Nog, Nr1h3, Nrip1, Nrxn1, Nucb1, Oaz2-ps, Optn, Ormdl3, P3h3, P3h4, Pabpn1l, Paip2b, Pamr1, Parp16,
Pcnx2, Pcolce2, Pcyox1l, Pde3a, Phc2, Pigp, Pitpnc1, Pkd1l1, Pkhd1, Pak1, Plcl1, Plekhb1, Plekhm1, Plgrkt, Plk2, Pllp, Pon2, Postn, Ppp1r42, Prdx4, Prickle2, Prr29, Rabac1, Ramp2, Rapgef5,
Rasd2, Rasgrf2, Rassf2, Rgs20, Rhou, Ric1, Rnasel, Rnf152, Ros1, Rragd, Rwdd1, S100a13, Samd13, Scn2a, Scn3a, Sema4d, Serp2, Serpini1, Slc16a12, Slc1a1, Slc2a9, Slc45a4, Slc5a9, Slc8a1, Smad1,
Sncb, Snx8, Sowahc, Spc24, Spcs3, Spint2, Sri, St3gal6, Steap3, Ston2, Stradb, Stx19, Susd1, Sypl1, Taar1, Tacr3, Tafa5, Tanc1, Tbc1d15, Tecpr1, Tgfbrap1, Tle1, Tm4sf20, Tmed6, Tmem116,
Tmem192, Tmem220, Tmem50a, Tmem98, Tnfsf12, Tnfsfm13, Tox, Trim11, Trim45, Triqk, Trpc1, Tstd3, Ttc21a, Ttll1, Ubtd1, Unc5a, Vasp, Vav3, Vstm2a, Wipi1, Wipi2, Wsb2, Wscd1, Zfp874a, Zpbp2

Down-regulated or lower (250):
2200002J24Rik, Adam32, Adck5, Agpat3, Aldoc, Alkbh5, Ampd2, Angptl7, Arl3, Tat, Atp2a2, Atp4a, Atp7a, Atrip, Avil, B3gat1, B3gnt9, BC005537, Bcl6, Bcl6b, Bpnt1, Bud13, C2cd4c, Cables2, Cap2,
Cbs, Cchcr1, Ccne1, Cdc14b, Cdca2, Cdh8, Celsr1, Cgn, Coa7, Coch, Cop1, Cops5, Coro2b, Cox6a2, Cplx3, Crybb1, Ctdspl2, Ctnnal1, Ctnnbip1, Cttnbp2, Cyb561, D6Ertd527e, Dapl1, Dcp1a, Ddx31,
Degs1, Dner, Doc2b, Dsn1, Echdc2, Elavl4, Elf3, Epb41l4a, Ephx1, Erdr1x, Esrp2, Etv5, Fabp3, Fbln5, Fer1l6, Fhdc1, Fkbp1b, Fmo4, Fndc4, Fubp3, Fyttd1, Fzd7, G2e3, Gadd45gip1, Galnt9,
Glt1d1, Glul, Gm15681, Gm16199, Gm18537, Gm20547, Gm21974, Gm29427, GM43796, Gm6206, Gm8624, Gng12, Gnl2, Gpd2, Gpsm1, Grhl3, Grip2, Gucy2c, H2-Q2, Hdac4, Hes6, Hip1r, Hnrnpa1, Hpse, Hsf4,
Hspb6, Il11ra1, Ina, Insm1, Insyn1, Itgad, Kat14, Elk1, Kcnq4, Kctd14, Kif23, Mafa, Kmt5a, Kpna2, Kyat3, L1cam, Lilrb4b, Lingo3, Lmx1b, Loxl2, Lrrc42, Lsg1, Luzp2, Maob, Mcm2,
Mctp1, Mdc1, Mecr, Meox1, Misp3, Mlph, Mphosph9, Mpp7, Msra, mt-Nd3, Nacad, Nasp, Ndrg3, Nefh, Nelfb, Nemf, Neurod1, Nob1, Nol3, Notch1, Nphp4, Npr1, Npy, Nqo1, Nsf,
Nt5c3, Ntrk3, Nxph3, Olfm2, Olfm4, Ovol2, P2ry6, Pbld2, Pcbd1, Pcdha8, Pde4b, Pebp1, Pgam2, Pgbd1, Phactr1, Phf20l1, Phyhd1, Pik3c2a, Pin1, Plekhg5, Plxna3, Pnma2, Pomc, Ppid, Ppm1e,
Ppp1r16b, Prim1, Prr15l, Pstpip2, Ptgr1, Rab6a, Ranbp10, Rasal1, Rbm20, Rbpms, Rcor2, Reep2, Relch, Rint1, Rnf186, Rnf225, Rpp38, Scfd1, Scn1b, Scrt1, Sdcbp2, Serhl, Serinc2, Sertad4, Sh3kbp1,
Shc2, Shisal2b, Slc23a4, Slc25a42, Slc35g1, Slc3a1, Slc66a3, Slco6c1, Sltm, Slx9, Smarce1, Smpd2, Snn, Spag5, Spata6, Spg21, St8sia1, Stk26, Strip2, Styk1, Syce2, Synj1, Sytl1, Sytl4, Tcf24,
Tigar, Tm7sf2, Tmem121b, Tmem87a, Tmf1, Tnfrsf9, Trh, Trpm6, Ttc28, Ttc39b, Ubb-ps, Ube4a, Uck2, Urb1, Usp35, Ust, Vipr1, Xrcc3, Xrcc6, Zbtb47, Zfp365, Zfp90, Zfp932, Zfyve21, Zmiz2

Study: GSE70788
